Organism: Homo sapiens
Source: Harmonizome dataset DeepCoverMOA Drug Mechanisms of Action
Set type: drug perturbation
Association: gene-small molecule associations by differential expression of gene following small molecule perturbation
Measurement: protein expression by mass spectrometry

High expression (99):
PLIN2, CYBA, SREBF1, NIBAN1, ANKRD46, NRP1, MT1E, MT1F, UPP1, ABHD5, CLTA, PEX19, MT2A, HGH1, TIGD5, CHPF, TBC1D31, DOHH, MXRA7, MYL3, KLHL29, COA4, SLC25A38, CDK18, SLFN5,
PCK2, MT1X, RPE, MAGEF1, MT1L, GDF15, TNFRSF1A, TRIB3, RHOQ, GGACT, ORMDL1, BSDC1, SLC7A11, RBCK1, PAQR4, LGALS1, ASNS, MCFD2, POLR2I, IL17RB, TRABD, DIABLO, MAN2C1, LDAF1, ABCC3,
TPM1, GCSH, HEBP2, PRELID3B, ELOVL6, SPC24, FAM171A2, PNPLA2, FANCC, PIGW, ANAPC16, COA3, GLT8D2, PYGB, C6orf89, NFYB, SLC1A4, METTL26, GPT2, DBI, MID1IP1, PHGDH, SPTBN5, PYGM, NTSR1,
PRAF2, THSD4, CDCA7, HSP90AB3P, ATG10, KATNIP, VRK2, HSBP1, KLK7, SERPINB8, FIG4, PGBD2, ZNF888, ABRACL, GATC, MEST, NENF, TMEM68, PMF1, NECTIN1, MFAP3L, HNF4A, NUCB1, ABHD3

Low expression (100):
- SAYSD1 (SAYSVFN motif domain containing 1)
- PIP (prolactin induced protein)
- DYRK2 (dual specificity tyrosine phosphorylation regulated kinase 2)
- FN1 (fibronectin 1)
- CCDC77 (coiled-coil domain containing 77)
- METTL22 (methyltransferase 22, Kin17 lysine)
- ALPK1 (alpha kinase 1)
- PCBD1 (pterin-4 alpha-carbinolamine dehydratase 1)
- ENC1 (ectodermal-neural cortex 1)
- PSMC1 (proteasome 26S subunit, ATPase 1)
- ANGPTL4 (angiopoietin like 4)
- IFT22 (intraflagellar transport 22)
- ENDOG (endonuclease G)
- TSPAN14 (tetraspanin 14)
- LTAP1 (lipid transport auxiliary protein 1)
- SLC2A3 (solute carrier family 2 member 3)
- ZNF268 (zinc finger protein 268)
- RWDD2A (RWD domain containing 2A)
- SGSH (N-sulfoglucosamine sulfohydrolase)
- FDFT1 (farnesyl-diphosphate farnesyltransferase 1)
- HMGCR (3-hydroxy-3-methylglutaryl-CoA reductase)
- KIAA0825 (KIAA0825)
- ADCY10 (adenylate cyclase 10)
- RILPL2 (Rab interacting lysosomal protein like 2)
- HMGCS1 (3-hydroxy-3-methylglutaryl-CoA synthase 1)
- ENTPD7 (ectonucleoside triphosphate diphosphohydrolase 7)
- ALOXE3 (arachidonate epidermal lipoxygenase 3)
- RCAN3 (regulator of calcineurin 3)
- SERF2 (small EDRK-rich factor 2)
- PDE4A (phosphodiesterase 4A)
- MSMO1 (methylsterol monooxygenase 1)
- TTN (titin)
- TP73 (tumor protein p73)
- DIXDC1 (DIX domain containing 1)
- TM7SF2 (transmembrane 7 superfamily member 2)
- PDE4B (phosphodiesterase 4B)
- KCNK5 (potassium two pore domain channel subfamily K member 5)
- CCDC170 (coiled-coil domain containing 170)
- SNX16 (sorting nexin 16)
- TRAM2 (translocation associated membrane protein 2)
- EVA1C (eva-1 homolog C)
- HEMK1 (HemK methyltransferase 1, mitochondrial release factors N(5)-glutamine)
- ARSK (arylsulfatase family member K)
- SLC30A3 (solute carrier family 30 member 3)
- ZNF440 (zinc finger protein 440)
- NARF (nuclear prelamin A recognition factor)
- ZNF740 (zinc finger protein 740)
- BDNF (brain derived neurotrophic factor)
- CCN3 (cellular communication network factor 3)
- ZRANB1 (zinc finger RANBP2-type containing 1)
- SCD (stearoyl-CoA desaturase)
- DNAJC1 (DnaJ heat shock protein family (Hsp40) member C1)
- ZBTB8A (zinc finger and BTB domain containing 8A)
- ZNF799 (zinc finger protein 799)
- ACVR2A (activin A receptor type 2A)
- PFKFB1 (6-phosphofructo-2-kinase/fructose-2,6-biphosphatase 1)
- PRR36 (proline rich 36)
- TICAM1 (TIR domain containing adaptor molecule 1)
- TYSND1 (trypsin like peroxisomal matrix peptidase 1)
- SQLE (squalene epoxidase)
- RNF145 (ring finger protein 145)
- SPCS1 (signal peptidase complex subunit 1)
- DPYSL2 (dihydropyrimidinase like 2)
- PMS1 (PMS1 homolog 1, mismatch repair system component)
- ARID5B (AT-rich interaction domain 5B)
- MCOLN1 (mucolipin TRP cation channel 1)
- ONECUT2 (one cut homeobox 2)
- TRAIP (TRAF interacting protein)
- TYMS (thymidylate synthetase)
- FGFR1 (fibroblast growth factor receptor 1)
- TSPAN6 (tetraspanin 6)
- RABEP2 (rabaptin, RAB GTPase binding effector protein 2)
- AXIN2 (axin 2)
- NECTIN3 (nectin cell adhesion molecule 3)
- WASF3 (WASP family member 3)
- COA5 (cytochrome c oxidase assembly factor 5)
- ZNF100 (zinc finger protein 100)
- PRMT6 (protein arginine methyltransferase 6)
- ZIC5 (Zic family zinc finger 5)
- TNFAIP1 (TNF alpha induced protein 1)
- MYC (MYC proto-oncogene, bHLH transcription factor)
- ZNF124 (zinc finger protein 124)
- ALS2CL (ALS2 C-terminal like)
- PDGFC (platelet derived growth factor C)
- PACSIN1 (protein kinase C and casein kinase substrate in neurons 1)
- TTC19 (tetratricopeptide repeat domain 19)
- GALNT5 (polypeptide N-acetylgalactosaminyltransferase 5)
- PRR11 (proline rich 11)
- KLHL2 (kelch like family member 2)
- CCNF (cyclin F)
- CTNND2 (catenin delta 2)
- TRIB1 (tribbles pseudokinase 1)
- TGFB1 (transforming growth factor beta 1)
- KDM3A (lysine demethylase 3A)
- FSIP2 (fibrous sheath interacting protein 2)
- RAB43 (RAB43, member RAS oncogene family)
- TMT1A (thiol methyltransferase 1A)
- DEGS1 (delta 4-desaturase, sphingolipid 1)
- SEC14L1 (SEC14 like lipid binding 1)
- SESTD1 (SEC14 and spectrin domain containing 1)

Set: AGI-6780
Link: https://pubchem.ncbi.nlm.nih.gov/compound/71299339
